Gene set: Genes Up-Regulated In The Astrocytes Of zQ175 KI Mice Vs WT At 12 Month Old GSE124846
Species: Homo sapiens
Database: Enrichr library HDSigDB Human 2021
Study: GSE124846
Set type: gene signatures collected for Huntington's disease research
Resource: https://www.hdinhd.org/

Genes (731):
A4GALT, ABCA2, ABCA7, ABCA8, ABCB8, ABCC3, ABCG2, ABHD1, ACAA2, ACACA, ACBD5, ACCS, ACER3, ACOT7, ACY3, ADAMTS4, ADGRA3, ADGRG1, ADSS1, AFAP1, AGMO, AHI1, AIF1L, ALKBH8, AMN1,
ANAPC5, ANKH, ANLN, ANXA2R, APBA2, APPBP2, AQP4, ARHGAP23, ARHGAP30, ARHGAP9, ARHGEF6, ARID5B, ARMCX5-GPRASP2, ARMH4, ARRDC1, ARSA, ARSB, ART3, ASAH2, ASF1A, ASH2L, ATL3, ATP10B, ATP11A, ATP6V0A2,
ATP7A, AURKB, BAIAP3, BAZ2B, BCAR1, BCAS1, BCHE, BCKDHA, BCL2A1, BFSP2, BHLHE22, BIN2, BMI1, BMP4, BMP7, BMPR1B, BNIP2, BPGM, BRCA1, BRINP3, BSCL2, BUB3, C1QA, C1QC, CA14,
CA8, CADM1, CAGE1, CAPN3, CAPNS1, CAPNS2, CAPRIN2, CARD19, CASKIN2, CAST, CBX4, CBX8, CCAR1, CCDC141, CCDC91, CCL15, CCL23, CCL4, CCL4L1, CCL4L2, CCP110, CCR2, CD19, CD200R1, CD200R1L,
CD22, CD28, CD300C, CD34, CD3D, CD3G, CD48, CD5, CD69, CD96, CDC7, CDCA2, CDH18, CDK18, CDKL1, CDKN1B, CDKN1C, CDR2L, CEP120, CEP97, CHAF1A, CHDH, CHPT1, CHRAC1, CHST8,
CLASP2, CLDN14, CLEC2D, CLEC4A, CLEC4C, CMAHP, CNIH3, CNKSR3, CNNM3, CNTN2, COL11A1, COL3A1, COL9A2, COL9A3, COMMD3-BMI1, COMTD1, COPA, CORO1C, CPNE1, CPOX, CPQ, CRB2, CREB3L2, CTNNA3, CTPS2,
CTSK, CTSL, CTSS, CTSV, CTXN2, CUX2, CXCL13, CXCR3, CYP27A1, CYP2J2, CYP39A1, CYTH4, DCDC2, DCX, DDAH2, DENND4C, DENND5A, DEPP1, DIP2A, DIPK2A, DIS3, DNAAF9, DNER, DOCK1, DOCK11,
DOCK2, DOCK5, DOCK9, DPYD, DRC1, DSP, DUSP15, DYNC1I2, EDEM2, EDIL3, EDNRB, EFCAB14, EFR3A, EID1, ELK3, EMILIN2, EN2, ENPP1, ENPP6, EOMES, EPB41L2, EPB41L4B, EPHB2, EPRS1, EPS15,
EVI2A, EXPH5, EYA4, F13A1, FAAH, FABP7, FAF1, FAM181A, FAN1, FAT1, FBXO8, FCRL2, FERMT3, FES, FEZ2, FGD2, FGD4, FGF1, FGFR2, FKBP11, FKBP14, FKBP1B, FLNB, FMO1, FRYL,
FSTL5, FUCA1, FUCA2, FZD10, GABRG1, GALNT10, GALNT16, GAPVD1, GAREM2, GCA, GCNT7, GCOM1, GDAP1L1, GDI1, GIMAP4, GIMAP6, GJB1, GJC2, GLB1L, GLIPR1, GM2A, GNA12, GNAI2, GNG11, GNG3,
GNG4, GNPTG, GPLD1, GPR101, GPR132, GPR161, GPRASP2, GREB1L, GTF2A1, GTF3C6, GTPBP8, GUCY2F, H1-2, H2AC4, H2AC7, H2AC8, H2BC10, H2BC21, H2BC4, H2BC5, H2BC6, H2BC7, H2BC8, H3C13, H3C14,
H3C15, HACL2, HADH, HADHA, HAVCR2, HBB, HBD, HCN2, HCST, HDAC1, HIGD1B, HIP1R, HLA-DOA, HLX, HOOK3, HOXC4, HOXC5, HSD17B4, HSDL2, HTR2C, IDE, IFNGR2, IGSF3, IL18R1, IL1B,
IL6ST, ILDR2, INHBB, INSYN2B, IPCEF1, IPO8, ISL1, ITGA4, ITGA6, ITGAM, ITGAX, ITGB1, ITGB8, ITIH5, JAM2, JAML, KAT2B, KCNJ16, KDELR2, KDM1B, KIAA0825, KIF11, KIF16B, KIF1A, KLHDC8B,
KLHL24, KLHL4, KLHL5, KLRC1, KLRC2, KLRC4, KLRC4-KLRK1, KLRK1, KNDC1, KPNA2, L3HYPDH, LAMA2, LAMP1, LANCL2, LAPTM5, LAT, LCP1, LDLRAD3, LETM2, LGMN, LHFPL2, LIG1, LIMD1, LMX1B, LPAR1,
LPCAT2, LPIN2, LRRC25, LRRC8D, LRRCC1, LRRN1, LRRN3, LST1, LTBP4, LTK, LURAP1, LUZP2, LY6D, LYPD6B, MAGED2, MAGI1, MAN1B1, MAN2B1, MAOA, MAP4K4, MAPRE1, MARCHF1, MARCHF8, MARCKSL1, MBLAC2,
MBOAT1, MBOAT2, MEG8, MEGF10, MIAT, MIF4GD, MILR1, MINDY2, MINDY3, MITF, MKRN2, MLC1, MNDA, MOB3B, MORF4L2, MPDZ, MR1, MRI1, MROH1, MS4A4A, MS4A4E, MS4A6A, MS4A6E, MSI2, MTA3,
MTERF1, MTHFS, MTSS1, MYCL, MYCLP1, MYO1C, MYO1F, MYO6, MYZAP, N4BP2, NACAD, NADK2, NAGK, NAGLU, NCAM1, NCAPG, NCAPH, NCOA4, NDC1, NDST3, NECAP2, NEK7, NEO1, NEU1, NEURL3,
NEUROD2, NFE2L3, NFYA, NHLRC2, NID1, NKD1, NKG7, NKX2-8, NPAT, NPC1, NPR2, NRBP2, NRN1, NTS, OLIG1, ONECUT1, ONECUT2, ORMDL1, OSBPL5, OTUD7B, P2RY10, P2RY12, P4HA3, PAPSS1, PAQR4,
PAQR7, PBXIP1, PCBP4, PCDH10, PCDH11X, PCDH11Y, PCDH15, PCDH19, PCDH20, PCDH9, PCDHB15, PCDHB3, PCDHB4, PCDHGA2, PCM1, PCNP, PCP2, PCSK6, PCYT1B, PDCD4, PDE1A, PDE6B, PEA15, PEDS1, PEDS1-UBE2V1,
PEX1, PFN4, PGM5, PHF20, PHLDB1, PIGN, PIK3C2A, PKD2, PKP3, PLA2G4A, PLA2G5, PLAGL1, PLD1, PLEKHB1, PLEKHG3, PLEKHH2, PLIN3, PLK4, PLS1, PLXDC2, PLXNB3, PMM2, POGK, POGLUT3, POLR2A,
POLR2M, POMT1, PON2, PPL, PPP1R18, PPP1R21, PPP2R3A, PRKCQ, PRKD3, PROB1, PRPS2, PRR5L, PRRG1, PSAT1, PSD2, PTAFR, PTER, PTGS1, PTN, PTP4A1, PTPDC1, PTPN3, PTPRA, PTPRC, PTPRF,
PTPRG, PTS, PYHIN1, QTMAN, RAB28, RAB31, RABGAP1, RAD54B, RASAL3, RBM11, RBM25, RCOR3, RDX, REEP3, REEP5, RENBP, RFTN1, RFTN2, RGL2, RGS1, RHPN2, RHPN2P1, RIF1, RIPK3, RLBP1,
RMRP, RNASE6, RNF130, RNF20, RNF43, ROBO4, RPPH1, S100B, SAMD8, SCAMP2, SCARB2, SCCPDH, SCEL, SCG3, SCG5, SCUBE1, SEC61A2, SELENOO, SELL, SEMA4D, SEMA5A, SEPHS1, SEPTIN4, SEPTIN8, SEPTIN9,
SERINC5, SESTD1, SFMBT2, SGPL1, SH3BP5, SHOX2, SHROOM1, SIRT2, SKAP1, SKAP2, SLA, SLAMF6, SLC11A1, SLC12A2, SLC13A3, SLC16A3, SLC19A3, SLC24A5, SLC25A18, SLC35A3, SLC35A5, SLC35B2, SLC39A12, SLC45A3, SLC4A2,
SLCO1A2, SLIT1, SLIT2, SLITRK6, SMAGP, SMOC1, SMPDL3A, SNRNP48, SNX13, SNX4, SNX7, SOCS4, SORBS3, SORD, SOX11, SOX8, SPAG9, SPART, SPATA1, SPG11, SPG7, SPHKAP, SPIB, SPINK8, SPNS2,
SREBF1, SRGN, SSPOP, ST18, STARD13, STARD8, STMN1, STMN2, STRIP1, STXBP6, SUCLG2, SUMF1, SYP, SYTL2, TAF2, TAGLN3, TAL1, TANC1, TASL, TBC1D12, TBX18, TCEAL9, TCFL5, TDRD6, TFEB,
TGFB2, TGFBR1, THBS2, THSD1, TIMP2, TIMP3, TJP2, TLCD4, TLN1, TLR7, TM7SF3, TM9SF3, TMC3, TMC6, TMEM117, TMEM125, TMEM144, TMEM163, TMEM165, TMEM176B, TMEM209, TMEM278, TMEM45A, TMPRSS5, TMTC2,
TNFRSF13C, TNNI1, TNNT2, TONSL, TOPBP1, TP53I11, TRAF1, TRB, TRBC1, TRBC2, TREML2, TRHR, TRIL, TRIM17, TRIM36, TRPM7, TSLIG3A, TSPAN14, TSPAN15, TSPAN3, TST, TTN, TTYH2, TXNDC16, TYW5,
UBR5, UGP2, UNC13B, UPK1B, USP53, VANGL2, VAT1, VILL, VPS35L, VWA5B2, WAS, WASHC2A, WASHC2C, WASHC5, WDFY4, WDR6, WNT5A, WSCD1, WT1, XCR1, XRCC3, ZC3H12D, ZDHHC20, ZEB2, ZFC3H1,
ZFP30, ZNF182, ZNF217, ZNF318, ZNF367, ZNF880
